# SA-1472734

Organism: Homo sapiens
Source: Enrichr library LINCS L1000 Chem Pert Consensus Sigs
Set type: genes differentially expressed after treatment with a drug or compound
Resource: https://maayanlab.cloud/sigcom-lincs/#/Download

Up-regulated or higher (244):
A2M, ABCC1, ABCC10, ABHD17A, ACKR3, ACP2, ADAMDEC1, ADGRL2, ADM, AKAP8L, AMPH, AP3D1, APPBP2, AQP3, ARHGAP32, ARID1A, ARMCX1, ATMIN, ATP1A2, ATP2A2, ATP9A, BBOX1, BHLHE41, BTBD3, CA2,
CA9, CASP10, CASP2, CD27, CD40, CDC42, CDC42BPB, CDH2, CDK18, CDK2AP1, CEACAM5, CERS6, CES2, CES3, CFB, CHGB, CHMP7, CHST1, CHST2, CLASRP, CLDN10, COL18A1, COL9A3, COXFA4L2, CSRP2,
CYB5R2, DAZAP1, DCK, DDX11, DEPP1, DGKA, DGKZ, DMPK, DNAJA3, DUOX2, EDNRB, EFR3A, EMP2, EPHA3, EPHA4, EPHB2, ETHE1, EXOC7, FABP6, FABP7, FAM131A, FAM13A, FBN2, FBXL12, FOXF1,
FOXF2, FPGS, FSD1, G6PD, GALNT14, GALNT7, GCC2, GGA3, GNPTAB, GOLGA8A, GPC1, GPC4, GSTA1, GYS1, HERC2, HEY1, HLA-DMA, HLA-DQA1, HLX, HMG20B, HNRNPL, HOXB2, HOXC10, HOXC4, HOXC6,
HS3ST3A1, IDH2, IFITM3, IGFBP2, IGFBP5, INPP4A, IRF2, ISYNA1, ITPRID2, JCHAIN, KAZN, KCNJ16, KCNK3, KCNN4, KIF20A, KLK3, KRT13, KRT17, KRT6A, LAMA4, LEF1, LGALS2, LGALS8, LMNB1, LPAR6,
LRP4, LUM, LY6E, LYPD3, MAGEA3, MAN1C1, MAP3K11, MAP3K5, MAPK8IP3, MAPKAPK3, MAPKAPK5, MARK4, MAST2, MATN2, MDFIC, MEIS2, MFSD12, MINDY1, MINK1, MREG, MSMB, MSRA, MTA1, MTMR11, MTX2,
MYOF, NCK2, NEFH, NES, NOL3, NPEPL1, NPTX2, NR2F1, NR2F2, NTS, NUDT15, NUP85, NUSAP1, OBSL1, OLFM4, OPN3, ORAI3, OXA1L, PARP12, PARP8, PCLAF, PCLO, PCP4, PDZK1IP1, PDZRN3,
PFKP, PGGHG, PHC1, PHKA1, PIP5K1C, PKD2, PKM, PLA2G2A, PLA2G4A, PLBD1, PLCB1, PODXL, PRAME, PRKACB, PRKAR2B, PRSS21, PRUNE2, PTPRM, PUDP, RABEP2, RAD51C, RARRES1, RBP1, REG1A, REPIN1,
RGS5, RNF130, ROGDI, RTN2, RUFY3, S100A7, SEMA6A, SERPINA1, SGK1, SIN3B, SLC23A2, SLC25A24, SLC27A3, SLC3A1, SLC47A1, SLC6A8, SNX10, SOBP, SPR, SRD5A1, SRRM2, STON1, STX16, SV2A, SVIL,
TAF15, TBC1D8, TBX3, TCEA2, TFF1, THAP10, TIA1, TMCC1, TNC, TNFRSF21, TNNT1, TPM2, UBE2J1, UBE3C, USP48, USP7, VASH1, WFDC1, ZDHHC11

Down-regulated or lower (245):
ACAT1, ACKR1, ADGRG2, ADH1B, ADIRF, ADK, AGR2, AK1, ALCAM, AMIGO2, ANXA1, ANXA3, APLP2, APMAP, AREG, ARF4, ASAH1, ASNS, ASPH, ATF3, ATF4, ATP6V0D1, ATP6V1G1, AZGP1, BAG2,
BASP1, BCAT1, BCHE, BCL2L1, BTG3, C4BPA, CA12, CCL4, CCN1, CD59, CDC20, CDH11, CEP57, CHAC1, CHRDL1, CIRBP, CKS2, CLC, CLDN3, CLIC5, CLTC, CLU, COL5A2, COMP, CPNE1,
CPVL, CRIP1, CRP, CTSV, CXCL12, CXCL5, DCX, DDIT3, DDIT4, DDX21, DDX3Y, DIO1, DKK1, DLC1, DLX5, DNAJB1, DNAJC15, DNAJC6, DPM1, DPM3, DPT, DSG2, DUSP5, EFNB2, EGR1,
EGR3, EIF1AY, EIF5A, ELF3, ELL2, ELOC, ENPP1, ENPP4, F2RL1, FABP4, FAM3C, FCGRT, FGG, FOLR2, FRS2, G0S2, GADD45B, GALNT10, GALNT3, GC, GEM, GFPT2, GOLM1, GPR65, GPX3,
GSTZ1, GTPBP4, GZMB, HAL, HBB, HBD, HIGD1A, HMGB2, HPGD, HSPA1A, HSPA6, IDI1, IER2, IER5, IFI27, IGF1, IGFBP4, IL17RB, IL1A, IL1B, ITIH1, KLF10, KRT19, KRT7, LAPTM4B,
LAT2, LIF, LRIG1, LRRC15, LYPLA1, MAFB, MAP1LC3B, MAPRE1, MBP, MCL1, MFAP2, MFAP5, MMD, MPC2, MSANTD2, MTHFD2, MYBL1, NAMPT, NCF4, NFATC3, NFIB, NOLC1, NPY1R, NRBF2, NT5E,
ODC1, OLFML3, OSER1, PAWR, PCDH9, PDGFC, PDZD8, PICALM, PIP5K1B, PLAU, PLCE1, PLPPR1, PLXNC1, POLR2K, PON3, POSTN, PPA1, PPBP, PPIF, PRDX2, PRDX4, PRKCB, PSAT1, PTGDS, PTGER3,
PTGES, PTP4A1, PTP4A2, RAB11FIP1, RAB25, RAMP1, RAP2A, RBM3, RCAN1, RIOK3, RNASE1, RND3, RPS26, RPS4Y1, RRAGC, RTN3, SCAND1, SCGB1D2, SCGB2A1, SCGB2A2, SCUBE2, SDC4, SEC61B, SELENOP, SERPINH1,
SFRP4, SIGMAR1, SLAMF1, SLC24A3, SLC26A2, SLC39A14, SLC39A4, SLC39A8, SLC3A2, SLCO2B1, SPINK1, SQSTM1, SRPX2, STC2, STK17A, STK26, SUSD5, TBP, TESC, TEX10, TFPI, TFPI2, TFR2, THY1, TJP2,
TM4SF1, TMEM100, TNFRSF12A, TSPAN13, TSPAN4, TUFT1, TXNIP, UAP1, UBE2A, UBE2C, UCHL1, UFM1, UTP14A, WT1, YTHDF1, YWHAZ, ZBTB18, ZBTB20, ZBTB35, ZNF165
